# CPC012 VCAP 6H-BRD-K47703442-10.0

Organism: Homo sapiens
Source: Enrichr library LINCS L1000 Chem Pert
Set type: genes differentially expressed after treatment with a drug or compound
Resource: https://clue.io/

Up-regulated or higher (9):
- APOC4 (apolipoprotein C4)
- ASMT (acetylserotonin O-methyltransferase)
- BRCA2 (BRCA2 DNA repair associated)
- C6orf62 (chromosome 6 open reading frame 62)
- COPZ2 (coat protein complex I subunit zeta 2)
- CRYZL1 (crystallin zeta like 1)
- GABRA4 (gamma-aminobutyric acid type A receptor subunit alpha4)
- MBNL1 (muscleblind like splicing regulator 1)
- SOX4 (SRY-box transcription factor 4)

Down-regulated or lower (27):
ANGPT2, ARHGAP28, BIRC3, BZW1, DEFB1, DPF2, GNA15, IFT81, IL16, LDAH, NABP1, POLR1HASP, PROM1, PTBP2, RFPL3, TOX4, ZNF329, ZNF84, ZNF93, ZNHIT1, ZNHIT3, ZNRF4, ZP2, ZPBP, ZRSR2,
ZSCAN12, ZYX
